Gene list: GSE163282 0 V 2 ASPIRIN HUMAN
Species: Homo sapiens
Database: Enrichr library RummaGEO DrugPerturbations 2025
Study: GSE163282
Set type: genes differentially expressed after treatment with a drug or compound
Resource: https://rummageo.com/

Up-regulated or higher (6):
COL8A2 HRC RAG2 SETSIP SNCA STK32A

Down-regulated or lower (5):
IZUMO2, SALL4, HNRNPCL1, HOXB13, TDRP
